Gene set: Transcriptome Analyses Glioma GSE153692 1
Species: Homo sapiens
Database: Enrichr library RNAseq Automatic GEO Signatures Human
Study: GSE153692
Set type: genes differentially expressed between conditions of a GEO RNA-seq study

Up-regulated or higher (250):
ABCC11 ABCC6P2 AC002429.5 AC243687.1 ACAT1 ACSL6 ACTC1 ADAMTSL5 ADGRA2 ADHFE1 AIF1L ALPL ALPP ANAPC15 ANKRD20A19P AP1M2 APLP2 AQP1 AQP3 ARHGEF37 ARL2BP ARRB1 ATP5MG B4GALT1 BASP1
BFSP1 C1orf226 C1orf53 CACNA1H CASP9 CASTOR2 CCDC121 CCN5 CD24 CDK18 CHP2 CHSY3 COL3A1 COL9A3 COQ9 CRIM1 CRISPLD1 CTD-2192J16.22 CTNNB1 DAB2IP DAG1 DAP DAPK1 DBNDD1 DCST1
DEAF1 DHRS4L1 DKK3 DLK2 DMD DNAH17 DNAH5 ECHDC2 EDA2R EMC7 EPPK1 F8A1 FAM13C FAR2P2 FBLN1 FBLN7 FECH FERP1 FLYWCH2 FSBP GALNT15 GCHFR GIPC3 GMDS GOT2
GPM6B GPNMB GPX4 GRAMD2B GREM2 GRIN2D GS1-114I9.3 GSTT2B GTF2H2B HAAO HACD1 HAMP HERPUD1 HIGD2A HNRNPA1 HNRNPAB HNRNPH2 HOXA10 HSPB7 IMPA2 IMPG2 IQANK1 ITFG1 ITIH5 JAG2
JMJD8 JUP KIAA2012 KLF17 KLHL13 KLHL30 KLRC2 LAMA5 LDOC1 LGR4 LLGL2 LMCD1 LMO1 LPCAT2 LRP5 LUM MAGEF1 MANSC1 MAP7D2 MARCKSL1 MEIS1 MEST METTL21EP MFSD12 MMP15
MSLN MTFMT MYB NCBP2AS2 NDST3 NINJ2 NINL NME4 NPB NPDC1 NR2F1 NR4A1 NSUN5P2 NXN OVGP1 OXCT1 P3H2 PABPC1L2A PANX2 PCDHB3 PET117 PIK3IP1 PKDCC PLA2G4B PLAC8
PLCL1 PLXNB1 PODXL2 POLN PON2 POU3F3 PPIC PPL PRSS23 PRSS27 PSTPIP2 PTGES3L PTPN20 PTRHD1 PWP2 RAB11FIP1 RAB40B RAET1G RAP1GAP RARRES1 RASGRP1 RASL10B REEP1 RGCC RHEX
RHOBTB1 RP1-27O5.3 RP11-169L17.3 RP11-564D11.3 RP11-56B16.2 RP11-795F19.5 RP11-849F2.7 RP5-994D16.11 RPL13A RPL15 RPL17 RPL27 RPL5 RPS11 RPS28 RPS4X RPS6 S1PR5 SCG2 SCGB2B2 SECTM1 SFTPB SH3BP5 SLC25A6 SLC29A2
SLC38A3 SLC44A3 SLC5A2 SMDT1 SMIM11 SNAI1 SNED1 SNRNP25 SNX19 SOX18 SPTBN2 SSR2 SSUH2 STAT5A STT3A SULT1A4 SUSD5 SYNM SYPL2 TAS2R14 TFRC TMEFF1 TMEM107 TMEM143 TMEM150C
TMEM236 TMEM38A TNFRSF19 TPM3P9 TRIM29 TUB UBBP4 UCP2 UNC13D UNKL USB1 VPS26B VXN WWC1 XXYLT1 YDJC ZDHHC11 ZNF10 ZNF114 ZNF20 ZNF430 ZNF441 ZNF528 ZNF571 ZNF799

Down-regulated or lower (250):
DUSP6 HAP1 OLIG2 DCAF4L1 RP11-603B24.2 ADCYAP1R1 ANKRD55 RAB3B INSYN2B CT45A10 KCNQ3 LRCH2 SCAND2P TCEAL7 TMEM200A EFCAB3 NPAS3 GALC SYT14 ACMSD MAGI2 XDH APOBEC3D DHX40P1 DDO
RP11-201K10.3 RP13-16H11.9 ENHO BACH2 SLC15A2 WNK3 NRIP3 CCDC152 DRGX TNFRSF13C ODAD4 TMEM26 ELMOD1 RP11-490K7.4 SLCO1B3 NLRP10 CYP19A1 SHC3 BEND7 FMN1 ANO5 SORD2P VAT1L MYEOV H2BW2
RP11-27I1.6 NIPAL4 IL7 USP32P3 SPRED3 HSPD1P11 ZNF385B TPI1P2 LAGE3P1 MICOS10-NBL1 ERICH2 IDS SLC26A9 A1CF ENPP4 AIM2 MYH14 RP11-235E17.2 TMEM71 RPSAP52 ZHX1-C8orf76 PRDM5 CDC20B AC092881.1 ZRSR2P1
CR2 DDI2 AL592183.1 VCAN KIAA1755 GAB3 GRAPL RRAGD LEF1 PFN1P3 AL031664.1 SHISA2 GTF2IP7 CLEC18A GPR55 MAP9 PPP4R4 TMEM154 CD22 EREG GRB14 CFAP206 TLR1 KCNJ3 LRRC63
EGFEM1P GDF5-AS1 RGS20 LPXN PAPPA2 RP11-507K12.1 MYOZ2 ZNF391 ATP8A2 FPR3 PRSS3 EMP1 LY96 PHACTR1 ADGRD2 CCDC169-SOHLH2 RP11-20I23.1 ZMAT1 ZNF157 MMP3 RP4-614O4.11 SPINK1 PREX1 FGF5 DCBLD2
AKAP3 MYO3B PRSS35 CMTM7 LCP1 HRNR ZBTB8B CSF3 POC1B-GALNT4 AKR1C1 CRPPA AC006486.9 HMGA2 HCLS1 TRPV3 KCNQ5 GOLGA8F CTD-2008P7.6 PHLDA1 ADGRF1 AC006509.7 DGKI INSYN2A SPRY2 RP11-722G7.1
NT5E SLC20A1 TMEM255B TIPE3 SPDYE2 ADTRP SLC26A8 ANTXR2 MAP4K4 RAB39A AKAP12 SP5 ZNF204P NPY1R KLRF2 HTR7 GS1-259H13.13 SLFN5 MAP6 RP11-767N6.2 CCND1 RP11-495P10.10 HOXD13 DUXAP8 PVRIG
IGSF6 RP11-57K17.1 FXYD1 MIA2 ZNF439 MTSS1 FPR2 SHROOM4 STEAP2 DENND2A SPMIP6 BNC1 NAP1L4P1 GJA9 ALOXE3 SPATA4 MTRNR2L4 GLYATL1 GFPT2 IGKV1OR-2 POU2F2 RP11-1070B7.1 DIRC3 RP11-474D14.2 RAPH1
ATE1OSP BCL11B SCOC ANKRD31 APOBEC3F KRT78 FRAS1 SMIM11B FAM216B CLCA3P NALF1 MACF1 NEURL2 RAPGEF5 KIF6 ENPP5 AP005901.1 CCDC150P1 SAMD9L PARP11 EVI2B ATP2C2 HS3ST2 KCNN2 DNAI4
MFAP3L KCNN3 PTPN7 ALDH1A3 ZNF793 LRFN5 ACOT6 ADAMTS3 ANKLE1 ADGRF2P TOX2 IL36B NCF2 GDF15 SPMAP2L TNFAIP6 HYDIN RPGR TRAC KIF5C SPRY4 SERPINB2 PCDHGB2 C6orf141 PDPN
